Gene set: BRD-A46566149
Species: Homo sapiens
Database: Harmonizome dataset LINCS L1000 CMAP Chemical Perturbation Consensus Signatures
Set type: small molecule perturbation
Association: gene-small molecule associations by differential expression of gene following small molecule perturbation
Measurement: gene expression by L1000 assay

Increased expression (209):
ACVR1, TNFRSF9, GPR171, FGFR1, HS3ST1, PSMC6, PRAME, IL1R1, ACKR4, NIT1, PIAS3, POLR2H, IKBKB, DNALI1, MAPK9, RRP8, PPP1R8, ZBED5, PTGS2, PRRX1, STX4, ZNF282, ASPH, FBXL5, MMP19,
METTL9, RPA2, VAMP4, NT5E, TRPS1, WEE1, LMF1, TMEM156, HMGCL, MPZL1, CLEC4E, PRSS16, FUZ, ZNF274, DLGAP1, IFI16, KLHDC2, ARFIP1, WDR59, DUSP4, TFF3, LAMA5, PTHLH, SPG7, PLP2,
NLRP1, PSMB1, PLAAT1, B4GALT5, DLX5, FAM66D, PLA1A, MDK, HLA-DOB, HCP5, NEK11, TNC, PTPRF, SLFN12, NAA11, CIAO2B, NOTCH2, GSDMB, IL21, PTPN12, AARS1, HARS2, NIPSNAP2, CSN1S1, ITK,
SETD1B, TPD52L1, PHLDA2, CFH, BAZ1A, GPNMB, IFT70A, PRKD1, ARNT2, NIT2, HMGN4, CHERP, INPP1, PSMA2, HGSNAT, ADAM28, CLEC5A, SYT13, C1QL1, TRAPPC6A, LY75, PRDM13, NTRK2, CP, PCCA,
GNPDA1, DUSP14, PHF8, TMEM248, CYP1B1, EXOSC7, LPAR2, VPS35L, FNBP4, PLAGL1, ZNF226, NDUFB2-AS1, MET, FOXA1, EDC4, PDGFC, ATP6V0E1, SERPINB5, SLC35A1, GDF15, KAT6A, RASL12, WFDC2, CCS, ZNF702P,
ZNF701, AZF1, RRM1, GBP2, MED23, EZH2, FAM149A, TMEM231, GSTO1, SLC16A4, SNX13, PYHIN1, COL7A1, CCT6A, TRIM44, POU4F1, REV1, BUB1B, JUN, TAS2R14, NAE1, ROR2, KIAA0319, PLPPR1, NEMF,
C14orf93, DYNLT1, NUP43, TRIM27, PDZRN3, SKIC2, LARP6, IL33, MRTFB, S100A4, SLC25A24, CPT1A, COPS4, NELFE, CD63, TERF2, ANXA4, SEC24B, TCIRG1, ADNP, CSTB, OLIG2, BTN2A1, COLEC10, GEM,
SCAF8, MEAK7, CCL21, ZNF516, TCEA2, MYCBP2, ZNF195, ACAP2, TINF2, BRD7, CFI, GTF2H5, BLVRA, DCPH1, CCNO, CUL4A, ITGA10, TIMP4, AHCYL1, TRIM38, SYNRG, MBD4, GPR17, KIF2A, LRP5L,
SLC2A6, ZNF83, ELF3, MLPH, ARHGEF2, RAN, PCID2, MMP16, GNAT3

Decreased expression (216):
PYCR1, ATP1A3, AASS, BOK, BRSK2, UGT2A3, ABHD8, ISG15, CYTH4, BBLN, SLC25A3, HEYL, CALY, FGF22, TRIM37, DRD4, H1-0, ART4, LILRA2, BSG, PCBP3, ATOH1, CACTIN, SULT4A1, TBX10,
TUBB4B, MAPK8IP2, GAP43, MZB1, CHPF, KCNQ2, NMRK2, CCDC85C, GPR32, CHST7, ENOX1, TNNT2, ARF1, FER, LAS1L, GDF2, TMEM59L, NR1D2, XRCC4, IL1RAPL1, DBP, DOLPP1, XPO4, GTF3A, PAWR,
GJD2, IFI6, ACE2, CHRNA1, GOT1, MYT1L, TH, NECAB2, SLC15A3, SRY, USPL1, GGCX, MMP17, NAA16, NPDC1, UBTD1, RASSF1, OCRL, RAPGEF4, FGL2, CAPN9, BRCA2, RTL8C, NEFM, LARS1,
PLA2G10, SLC17A1, KCNK12, IFIT1, TEF, MBNL3, PLEKHJ1, DNAJC6, LETM1, BEST2, MIIP, PSORS1C2, SLC17A4, SAP30L, NEUROD6, SCAMP2, RABEPK, DGCR5, AURKAIP1, TEK, TSLIG3A, SNCA, GALR3, KLK1, CSDC2,
ANKRD28, USP32, ALDH7A1, IRF2BP1, CHD1, DSN1, MTMR12, TOM1L2, KLHL18, SIRPB1, SLC68A1, CHP2, ACOT8, TIMM44, GNRH2, ATF4, URB2, RCBTB2, ENTPD2, AVPI1, FST, TTC27, ABCB1, PRDM14, WNT10B,
SLC8B1, GREB1L, NAALAD2, TMEM160, KCNQ3, GNB2, COX6A1, FKBP11, DDN, TRAIP, ADGRB3, GTF2F2, NXPE3, UROS, OPRL1, MYOG, BHMT, MS4A12, CENPO, CASZ1, SLC6A13, SNTG2, RAB11FIP3, FKBP1A, ZMAT4,
MED9, HSD3B2, FOXN1, SCN2B, OAS1, PRKCG, PNMA2, SARDH, ROGDI, NPAP1, PPP2R5E, NKX2-8, IZUMO4, IGF2-AS, ASMT, SLITRK5, HOXA6, KIF20B, NDRG4, PCYT2, RXFP3, DPM2, PIN1, TRMT61A, CEP85,
MAP3K13, DCAKD, NCLN, ARR3, STARD13, CDKN2B, AIF1, ENTPD5, RBM39, HMHB1, ALAD, HP1BP3, PRDM11, SYT1, OAZ1, RNF220, STAT1, TEX14, FOXL1, PILRA, ZNF197, PDZD2, LILRB1, CDK6, DDX49,
TUBD1, ABHD17A, PLD3, CHST15, KSR1, ITPKA, GTF3C4, KPTN, DHRS2, SLC66A2, RGS19, GLRX5, CDC42EP1, GRAP, SKP2, PSMC3IP
